Organism: Mus musculus
Source: Enrichr library RNA-Seq Disease Gene and Drug Signatures from GEO
Set type: genes differentially expressed between conditions of a GEO RNA-seq study
Resource: http://www.ncbi.nlm.nih.gov/geo/

Up-regulated or higher (497):
Ubc, Noct, Chd3, Gpi1, Tpr, Mef2a, Vps13d, Ube2d3, Gm17131, Sv2a, Slc38a1, mt-Co3, Cacna2d1, Fry, Braf, Kif21a, App, Otud7b, Tspyl4, Agap1, Cpsf6, Taok1, Pgam1, Nucks1, Atp6v0a1,
Zranb2, Dmxl2, Atp8a1, Scg5, Nrxn1, Dst, Sumo2, Serinc3, Syp, Gpm6a, Hp1bp3, Tmsb4x, Lnpep, Kif1a, Prickle2, Prkacb, Rab6a, Chd9, Gm17132, Krit1, mt-Co1, Luc7l3, Hnrnpa2b1, Tuba1a, Hook3,
Ubxn7, Fth1, Gprasp2, Abca1, Gm8355, Impact, C77370, Usp11, Numa1, Nedd4, Scg2, Gmps, Pikfyve, Usp24, Pcdh10, Rpl3, Dync2h1, mt-Nd2, Psat1, Macf1, Fat1, Nsg2, Dmd, Ptgds, Slc38a6,
Golgb1, Ppp2r1a, Sptan1, Clcn3, Trip12, Maged1, Usp22, Atrn, Ids, Ralgapb, Eef1a2, Prkar1a, Actr2, Rps2-ps10, Eef2, Cdk13, Hspa9, Gm42785, Gm42669, Lsamp, Ccser2, Rps3a1, Baz1b, Rasgrf1, Psmd2,
Matr3, Map2, Nopchap1, Pafah1b2, Leng8, Onecut2, Pafah1b1, Pbrm1, Mrfap1, Guf1, Pnisr, Psip1, Tmx4, Sbf2, Rtn3, Hnrnpa3, Mga, Hnrnpl, mt-Nd5, Ndrg3, Mdm4, mt-Nd1, Ube3a, Dzank1, Cdc50a,
Cntn1, Ywhaq, Gdi1, Tnks, Vcp, Apod, Pea15a, Zyg11b, Tmem72, mt-Cytb, Ubr4, Nalcn, Zfp292, Zfp207, Aatk, Astn1, Syt4, Hnrnpr, Slc6a1, Huwe1, Slc25a4, Eno1, Tnrc6a, Hnrnph1, Apc,
Map1b, Plin4, Epm2aip1, Acad9, Myo9a, Nisch, Chd4, Ncoa1, Ankrd12, Abca2, Tet2, Tcf25, Ap3d1, Snrnp70, Arhgap5, Gm42927, Fgd4, Gm37515, Rbm25, Nipbl, Akr1a1, Hspa4l, Amd1, Dop1a, Wdfy3,
Setx, Thra, Tmem106b, Prrc2b, Eid1, Dnm1l, Aldoa, Pcm1, Enah, Dctn1, Gm14391, Pdha1, Ubr3, Sez6l2, Gnl3l, Spag9, Rangap1, Mycbp2, Nap1l5, Gm29216, Eif1ax, Gabra2, Cnp, Gria1, Rtn1,
Zfp106, Zfp638, Gm28661, Ddx17, Rictor, Gm4631, Gm45038, Tra2a, Mbp, Pcnp, Lrrc58, Wdr7, Ahi1, Cbx5, Gm20716, Atp6v1a, Zwint, Hk1, Usp47, Ssr1, Fubp1, Kif5b, Ywhae, Mapk8ip2, Psmd1,
Arfgef3, Csnk1a1, Myo6, Chd6, Htt, Uchl1, Dmxl1, Bpnt2, Nsd1, Cep170, Trf, Scd2, Herc1, Cds2, Actb, Ccdc107, Dync1h1, Rsf1, Ncoa2, Spock2, Cntn2, Ip6k1, Atp1a2, Tnrc6b, Aplp2,
Morf4l2, Tnr, Pkia, Atp9a, Dbndd2, Dennd5b, Ctsb, Abat, Itgav, Srsf5, Kmt2c, Ctnnb1, Pde4dip, Rufy3, Dnajc6, Appl1, Lrp1, Cep350, Qki, Rps29, Pkm, Bmpr2, Ubr5, Tulp4, GM10800,
Pnma8b, Camsap2, Trrap, Phip, Dock9, Ensa, Prpf8, Kidins220, Itm2c, Ccdc88a, Stag2, Srrm2, Gm15459, Taf1, Zfp488, Trim44, Rc3h2, Zbtb20, Snrpn, G3bp2, Bod1l, Rbfox2, Rps6, Rsrp1, Aff4,
mt-Nd4, Ncam1, Pign, Tsnax, Lonrf2, Serinc1, Bbx, Pink1, Ncor1, Sdha, Mdn1, Purb, N4bp2l2, Nf1, Cand1, Dpp6, Serbp1, Micu3, Zdbf2, Atp6ap1, Kif1b, Ralgapa1, Eif4b, Tardbp, Eif4a2,
Ppia, Kmt2a, Dpysl2, Tmem245, Skp1, Nucleolin, Ywhag, Aak1, Atp5f1b, Usp34, Glo1, Itm2b, Csrnp3, Sptbn4, Prnp, Hsp90ab1, Tm9sf3, Klc1, Csmd3, Wdr6, Vps35, Gm13722, Vps13b, Cdc73, Vps13c,
Snrnp200, Reep5, Morf4l1, Clasp2, Cdc42bpa, Atp1b1, Son, Fam171b, Hdgfl3, Eif3a, Clstn1, Ttc3, Pgrmc1, Prepl, Arf1, Cadps, Glg1, Hspa8, Appbp2, Atp1a3, Trak2, Gnb1, Ddb1, Eif5, Ttbk2,
Tuba1b, Hnrnpk, 9330159F19Rik, Rdx, Tro, Cltc, Csde1, Myo5a, Sgip1, Mkln1, Ubb, Nsd2, Fbxl5, Psap, Zcchc18, Hycc2, Luc7l2, Plekhb1, Sptbn1, Dennd5a, Ppp2r3a, Eef1a1, Herc2, Arhgef12, Dync1li2,
Peg3, Gprasp1, Map4, Mat2a, Golga4, GM21897, Nr2c2, Hsp90aa1, Afdn, Uhmk1, Unc80, Rev3l, Canx, Map1a, Mapk8ip3, Hnrnpu, Ogt, Scarb2, Gm13394, Dido1, Aplp1, Eif4g2, Lgi1, Ckap5, Mdh1,
Zfr, Tmod2, Snhg11, Ipo7, BC005537, Pkp4, Sqstm1, Tmem130, Bicd1, Rac1, Gm38393, Ank2, Arhgap35, Bcas1, Hectd1, Edil3, Sod2, Srsf1, Crebbp, Slc22a17, Birc6, Atrx, Gabrb1, Rps4x, Dnaja1,
Hectd4, Gabarapl1, Gapdh, Atp6v1b2, Tenm3, Zfp704, Smg1, Mecp2, Gnas, Rab3gap1, Cpe, Usp54, Mapt, Atp5f1a, Usp29, Mag, Got1, Syt11, Pten, mt-Atp6, Bptf, Timp2, Ddx3x, Kifap3, Eif4a1,
Rabgap1, Tubb2a, Chd8, Mtrnr2l7, Kdm5b, Usp9x, Elavl3, Cul4a, Med13, Rlim, Lamp1, Vezt, Prrc2c, Rpl4, Prkar1b, Cntnap2, Uba1, Npm1, Wnk1, Anln, Gaa, Ddx5

Down-regulated or lower (497):
Cracdl Vxn Insyn1 Stum Jcad Creb5 A830018L16Rik Abca4 Abhd2 Ablim2 Ace Actn2 Acvr1c Adamts3 Adcy1 Adcy5 Adcy9 Adgrb2 Adora1 Adora2a Adra2c Agap2 AI593442 Akap5 Akap9
Akt2 Akt3 Alcam Ankrd33b Ankrd63 Anks1b Ano2 Ano3 Apoe Arel1 Arf3 Arhgap10 Arhgap32 Arhgef9 Arpp19 Arpp21 Asphd2 Atf6 Atp1a1 Atp2a2 Atp2b1 Atp2b2 Atp2b4 Atxn1 B3gnt2
Baiap2 Bcl11b Bcr Bnip3 Brinp2 Bsn Cacna1e Cacna2d3 Cacnb1 Cacnb2 Cacnb3 Cadps2 Calm1 Calm2 Caln1 Camk1d Camk1g Camk2b Camk2n1 Camk4 Camkk1 Camkk2 Camkv Cap1 Cap2
Ca11 Ca12 Ccm2 Ccnd2 Cd4 Cdh11 Cdh13 Cdk17 Cdkl5 Celf2 Celsr2 Cgnl1 Chgb Chn1 Chst1 Chst15 Ckb Clic6 Cnksr2 Cnr1 Cntn5 Cntnap1 Cntnap3 Coch Cplx2
Creg2 Crocc Crym Cttnbp2 Ctxn1 Cx3cl1 Cyfip2 Cyld Cyria D430041D05Rik Dbp Dbpht2 Dclk1 Ddn Dgat2 Dgkb Dgki Dgkz Dio2 Diras2 Dkk3 Dlg2 Dlgap3 Dnah6 Dnai4
Dnajc8 Dock3 Dock4 Dpy19l3 Drd1 Drd2 Dusp14 Eeig2 Egr1 Elmod1 Enc1 Eno1b Enpp2 Epyc Erc2 Etl4 F5 Fads1 Fam131a Fam131b Fbxl16 Fbxw7 Fdft1 Flna Flrt3
Fnbp1l Frem1 Gabbr2 Gabra4 Gabrd Gad1 Gas7 Gcnt2 Glcci1 Glce Gm1043 Atp6-ps Lrp13 Gm28437 Gm28438 Gnb5 Gng2 Gng7 Gpcpd1 Gpm6b Gpr155 Gpr158 Gpr26 Gpr6 Gpr83
Gpr88 Gprin3 Gria2 Gria3 Grik2 Grik3 Grin2a Grin2b Grm1 Grm3 Grm4 Grm5 Gsg1l Hipk4 Hivep2 Hlf Hmgcs1 Homer1 Hpca Hpcal4 Hras Hrh3 Hrk Hsp90b1 Htr1b
Htr2a Icam5 Id4 Igf2 Igfbp2 Il33 Inf2 Inka2 Insig1 Iqgap2 Itga9 Itpka Itpr1 Ivns1abp Jph4 Kalrn Kazn Kcna1 Kcna2 Kcna4 Kcnab1 Kcnb1 Kcnd2 Kcnf1 Kcnh1
Kcnh3 Kcnh4 Kcnh7 Kcnip2 Kcnip3 Kcnj4 Kcnk2 Kcnq2 Kcnq3 Kcnq5 Kcnv1 Kctd17 Kdm3a Kif5a Kif5c Kitl Kl Klf13 Klf9 Klhl2 Lars2 Lingo3 Lmo2 Lrrc10b Lrrc7
Lrrk2 Lynx1 Lzts1 Lzts3 Mal2 Mapk1 Mapk4 Mast3 Mbnl2 Mbtps1 Mcf2l Mchr1 Mctp1 Mef2c Meis2 Mfge8 Mgll Mink1 Mmd Mmp17 Mpp7 Msmo1 Mtcl1 Mtpn Myh10
Myo18a Myo1b Myo5b Myrip Myt1l Napb Nbea Ncald Ncan Nckap1 Ndfip2 Ndrg4 Necab1 Nedd4l Neto2 Ngef Nhsl2 Nin Nnat Npas2 Nptn Nptx1 Nptxr Ca2 Nrep
Nrgn Nt5e Ntrk3 Obscn Olfm1 Oprd1 Oprk1 Osbp2 Osbpl1a Osbpl8 P4ha1 Pals2 Pcmtd1 Pcp4 Pcp4l1 Pcsk2 Pde10a Pde1a Pde1b Pde1c Pde2a Pde7b Pdp1 Pdpk1 Pdyn
Pdzd2 Penk Per3 Pgbd5 Pgm2l1 Phactr1 Phyhip Pitpnm2 Pitpnm3 Pja2 Plcb1 Plcl2 Plec Plekha5 Plk2 Plp1 Plxna2 Pmepa1 Ppp1ca Ppp1r16b Ppp1r1a Ppp1r1b Ppp1r2 Ppp1r9a Ppp1r9b
Ppp2r2a Ppp2r2c Ppp3ca Ppp3r1 Ppp4r4 Prkcb Prkce Prkcg Prlr Psd Psd3 Ptk2b Ptpn5 Ptprt Pxdn Rab15 Rab3c Rab6b Rap1gap Rap1gap2 Rapgef4 Rarb Rasd2 Rasgef1a Rasgef1b
Rasgrp1 Rasgrp2 Rasl10b Rbfox1 Rcn1 Reep1 Rgs11 Rgs12 Rgs14 Rgs2 Rgs4 Rgs7bp Rgs8 Rgs9 Rhobtb2 Rims1 Rin1 Rnf112 Rock2 Rph3a Rps6ka5 Rpsa-ps10 Rragd Rxrg Ryr1
Ryr2 Ryr3 S100pbp Sacs Scn2b Scn4b Scn8a Sec14l1 Sema7a Sez6 Sgk1 Sgk3 Sh2d5 Sh3bgrl2 Sh3rf2 Shank3 Sipa1l1 Skil Slc17a7 Slc1a2 Slc24a2 Slc24a4 Slc39a10 Slc4a4 Slc5a7
Slc8a2 Slco1c1 Slmap Smad3 Smarca1 Smg5 Smpd3 Snap25 Snn Sntb2 Sorbs2 Sorcs2 Sorl1 Sort1 Sowaha Sparcl1 Spata13 Spock3 Sptbn2 St6gal2 St8sia3 Stk32a Stk39 Strip2 Strn
Sulf1 Sv2b Sv2c Syndig1l Syne1 Synpr Syt1 Syt2 Syt7 Tacc1 Tbc1d8 Tcf20 Tef Tesc Thsd7a Tiam2 Tlcd4 Tmem121b Tmem132a Tmem132b Tmem158 Tmem44 Tomm70a Tpm1 Tppp
Trank1 Trim9 Trpm3 Tspan7 Tspoap1 Ttr Ttyh1 Tuba4a Tyro3 Ubtf Unc13a Unc13c Utrn Vat1l Vti1b Wipf3 Ypel2 Ywhaz Zbtb18 Zfp365 Zfyve28 Zswim6

Gene set: HD (R6/1; transgenic for exon 1) Striatum Mutant GSE59571
Study: GSE59571
